# Cisplatin-2 mg/kg in Saline-Rat-Spleen-1d

Organism: Rattus norvegicus
Source: Enrichr library DrugMatrix
Set type: genes differentially expressed in rat or human cells and tissues after a compound
Resource: https://ntp.niehs.nih.gov/drugmatrix/

Up-regulated or higher (275):
Chst10, Cenatac, Prelid1, C20h6orf136, Rbpms, Fnbp1, Ly86, RGD1561181, Rtl8a, Mfge8, Stap1, Fzd5, Plac8, Cox14, Tmed7, Dbndd2, Strn4, Psmb9, Numa1, Dhrs1, Psma2, Cops9, Rpl12, Mtrf1l, Tnfsf12,
Ifrd2, Abi3bp, Rarres2, Chd4, Cmpk1, Cyp1a1, Copz1, Gpsm3, Prf1, Stk10, Mat2b, Ndufb11, Atp13a1, Copb2, Cd5, Cabin1, Kti12, Hmga2, Hrg, Itm2c, Hnrnpa1, Eif3h, Bpgm, Cox7a2l, Rpl39,
Lrp1, Ets1, Bzw1, Hfe, Spon2, Ccng1, Pklr, Shisa5, Ibsp, Ostf1, Arhgdib, Foxa3, Npm1, Foxn3, Pld2, Septin5, Inhbe, Sae1, Slk, Cdipt, Terf2ip, Dazap1, Vcam1, Pcsk7, Cd44,
Cyb561a3, C1h11orf58, Bloc1s2, Tacr1, Zfx, Psmb3, Fkbp1a, Cd63, Ubqln4, Leng9, Rpl6, Sars1, Fbxl5, Usp2, Clu, Atp6v1c1, Swi5, Gga3, Slu7, Scn4a, Jun, Npc2, Faap24, Pnrc2, Rps15,
Exoc3l4, Dpp7, Ppp1r12c, Fxyd2, Ermard, LOC120101643, Lsp1, Psmd11, Selenow, Cotl1, Gldc, Etnk1, Rps11, Plcg1, Rpl10a, Ube2b, Ppm1f, Mgat3, Mbd3, Polr1h, Ppdpf, Bsg, Srsf11, Fermt3, Rassf5,
Pkd2, Tbc1d2b, C18h18orf32, Trappc1, Srm, Adprs, Kmt2b, Arhgap27, Zfp219, Dusp2, Nlgn2, Rps6, Prpsap2, Tgif1, Sumo3, Smpd1, Irf1, Pip5k1c, Clk4, Atp5f1c, Fgl2, Eif3g, Shank3, Tnf, Iqgap3,
Glod5, Hprt1, Taldo1, Arfgef1, Upf3b, Fcgr3a, Mmp2, Rasa3, Psmc4, Mesd, Nrbp1, Rhoc, Dennd4b, Ccni, Il2rb, Sltm, Flna, Icam2, Txnip, Rfc1, Rps20, Gnb1, Pitpnm1, Pdia3, Limd2,
Nudt16l1, Prkd2, Cuta, Popdc2, Psmb10, Syk, Banf1, Cxcl10, Pawr, LOC641523, Rrm1, Mag, Prph, Arhgap45, Rnps1, Dis3l, Pabir1, Serpinb9, Cd53, Tuba1b, Trim28, Slc4a1, Capn15, Cope, Fcf1,
Lamp1, Srsf5, Gpnmb, Gatad2b, Tln1, Dock8, Abcc1, Katnbl1, Map2k5, Atp1a3, Septin4, Prpf39, ARD1, Snw1, Ddx24, Psmc2, Ep300, Polr2i, Ppp4r3a, Ercc3, Sptbn1, Myo9b, Abtb2, Vps29, Mrpl17,
Pik3cd, Sdhd, Ctdsp1, Lrba, Puf60, Sar1b, Mtus1, Nedd4, Vps51, Ager, Tmem223, Papss1, Akr1a1, Map4k3, Dmac1, Lck, Spcs3, Tns1, Sert1, Nptxr, Usp3, Pilrb2l2, Adora1, C1qc, Smad5,
Tgfbr1, Asxl1, Sesn1, Sparc, Adora3, Cndp1, Lsm14a, Cnp, Chd3, Ywhah, Cxcl12, Cxhxorf38, Jak3, Erp29, Acyp1, Alpk3, Maf1, Slc45a3, Med1, Lage3, Rad23b, Sec11a, Gsr, Zfp410, Ppp1r18

Down-regulated or lower (325):
Abcb10, Abhd8, Abi1, Acaa2, Acd, Actl6a, Actr10, Ahcy, Aif1, Akap17a, Akt2, Alad, Alas2, Amfr, Ankrd10, Ankrd13c, Anp32e, Ap2m1, Apoe, Arf4, Arhgef18, Arhgef3, Arl8b, Asic3, Atp2b1,
Atp5f1a, Atp5mf, Baat, Bcas2, Bin1, Blk, Bnip3l, Bola3, Brk1, Bzw2, C1qa, C1qb, C1qbp, Ca2, Calm2, Capn7, Cblb, Ccl5, Ccl6, Cd40, Cd74, Cdc42, Cdc50a, Cdca4, Cdkn2c,
Ceacam9, Cfl1, Chkb, Chmp5, Ciao2b, Cic, Cisd1, Cks2, Clcn1, Clec4a3, Cln8, Clta, Cltc, Cnn2, Cnot10, Cnot8, Col6a3, Cops2, Cox5a, Cr1l, Cs, Ctla2a, Ctse, Cul3, Cxxc5,
Dapk1, Ddx21, Dek, Dhrs11, Dhx38, Dlg1, Dnaja2, Dnajc9, Dnase1l3, Dus1l, Ece1, Eef1b2, Eef1e1, Eef1g, Eif5b-ps1, Ewsr1, Fam120a, Fam76a, Fam98c, Fbxo7, Fcgrt, Fcmr, Fcna, Fcnb, Fkbp11,
Fmnl3, Fth1, Fundc1, Gch1, Ggh, Glrx3, Glul, Gpha2, Grn, Gtf2h5, Guk1, H1f0, Hdip1, HIAT1, Hif1a, Hk1, Hmbs, Hmgb1, Hmgb2, Hmgn1, Hnrnpk, Hnrnpm, Hp1bp3, Hspa8, Hspe1,
Hypk, Ifngr1, Ikzf5, Il18, Ip6k1, Irf7, Isca1, Jchain, Jmjd1c, Kcna2, Kdelr2, Kmt5a, Krcc1, Lamtor2, Lcp1, Ldha, Ldhal1, Lig1, LOC100910973, LOC120102456, Lsm5, Ltv1, Lypla2, Lyz2, Man1a1,
Marchf6, Mcm5, Memo1, Mgp, Mier1, Minpp1, Mki67, Mkrn1, Mmp14, Morc3, Mpst, Mrpl41, Mrps5, Mta2, Mthfd2, Mtpn, Mxd4, Mybl2, Myh9, Nap1l1, Ndfip1, Ndufa5, Nedd4l, Nedd8, Nek9,
Nfe2, Cbfb, Ninj1, Nme2, Nop10, Notch2, Npy, Nup93, Nxt1, Oas1k, Pacc1, Pacsin2, Park7, Pcbp1, Pck2, Pecr, Pgam1, Pgap6, Phb2, Pip4k2a, Pitpnb, Pitrm1, Pola2, Pon2, Ppp1cb,
Prdx2, Prex1, Prg2, Prr13, Psenen, Psma4, Psma5, Psmb4, Ptpn11, Ptpn18, Ptpn6, Pts, Qki, Rab5if, Rac1, Racgap1, Rack1, Ran, Ranbp9, Rapsn, Rbbp7, Rbis, Rbm25, Rbm3, Rere,
RGD1563521, Rita1, Rmi1, Rnase4, Rnasek, Rnf10, Rnf130, Rnpc3, Rpl10, Rpl13a, Rpl21, Rpl23, Rpl29, Rpl32, Rpl35a, Rps10, Rps17, Rps3a, Rps5, Rps7-ps20, Rps8, Rpsa, Rrp7a, RT1-Da, RT1-DMb,
S100a9, Sdcbp, Secisbp2l, Selenof, Selenop, Septin9, Serpini2, Sfpq, Sh3bgrl3, Shmt2, Sik1, Slc30a9, Slc40a1, Slc7a12, Slpi, Smap2, Smc1a, Snrpb, Snrpel1, Snx2, Sod1, Son, Spic, Srd5a3, Srrm2,
Ssbp3, St3gal5, Stmn1, Strip1, Syvn1, Tacc3, Tagln, Tap1, Tardbp, Tbca, Tceal8, Tcf7, Tfrc, Timm10, Tlnrd1, Tm9sf2, Tmem14c, Tmem176a, Tmod1, Trim5, Trnt1, Tsc22d4, Tspan3, Tubb4b, Txn1,
Uba2, Ubl3, Ucp2, Uhrf2, Uqcrh, Urod, Use1, Usp33, Vamp4, Vdac2, Vdr, Vim, Vmp1, Vrk3, Wdr1, Xpo7, Ybx1, Ybx3, Ywhae, Zc3h15-ps3, Zfand6, Zfc3h1, Zfp36l1, Zfp598, Zfp638
